Simotinib_SNU-423
Homo sapiens, Harmonizome dataset Tahoe Therapeutics Tahoe 100M Perturbation Atlas

Simotinib perturbation in SNU-423 cell line (Tahoe Therapeutics)

Set type: drug perturbation
Association: gene-drug perturbation associations by differential expression of gene following drug perturbation
Measurement: gene expression by RNA-seq

Increased expression (100):
- DCBLD2 (discoidin, CUB and LCCL domain containing 2)
- NAMPT (nicotinamide phosphoribosyltransferase)
- FRMD4A (FERM domain containing 4A)
- TRIO (trio Rho guanine nucleotide exchange factor)
- FN1 (fibronectin 1)
- PDE10A (phosphodiesterase 10A)
- PGK1 (phosphoglycerate kinase 1)
- FNDC3B (fibronectin type III domain containing 3B)
- CD44 (CD44 molecule (IN blood group))
- DST (dystonin)
- NAV2 (neuron navigator 2)
- CADM1 (cell adhesion molecule 1)
- PHLDB2 (pleckstrin homology like domain family B member 2)
- ITGB1 (integrin subunit beta 1)
- MYH9 (myosin heavy chain 9)
- MYOF (myoferlin)
- EXT1 (exostosin glycosyltransferase 1)
- TENT5A (terminal nucleotidyltransferase 5A)
- BICC1 (BicC family RNA binding protein 1)
- LDHA (lactate dehydrogenase A)
- COL6A3 (collagen type VI alpha 3 chain)
- TOP2A (DNA topoisomerase II alpha)
- VCL (vinculin)
- ELL2 (elongation factor for RNA polymerase II 2)
- JMJD1C (jumonji domain containing 1C)
- ZNF292 (zinc finger protein 292)
- EDIL3 (EGF like and discoidin domains 3)
- CENPF (centromere protein F)
- MKI67 (marker of proliferation Ki-67)
- ABCA1 (ATP binding cassette subfamily A member 1)
- USP9X (ubiquitin specific peptidase 9 X-linked)
- SPARC (secreted protein acidic and cysteine rich)
- SOD2 (superoxide dismutase 2)
- VCAN (versican)
- HIF1A (hypoxia inducible factor 1 subunit alpha)
- STAT1 (signal transducer and activator of transcription 1)
- PLOD2 (procollagen-lysine,2-oxoglutarate 5-dioxygenase 2)
- ZMYND8 (zinc finger MYND-type containing 8)
- ANLN (anillin, actin binding protein)
- RTN4 (reticulon 4)
- ANXA2 (annexin A2)
- ARL6IP1 (ARL6 interacting reticulophagy regulator 1)
- FLNB (filamin B)
- TFPI (tissue factor pathway inhibitor)
- PABPC1 (poly(A) binding protein cytoplasmic 1)
- SERPINE1 (serpin family E member 1)
- KIF4A (kinesin family member 4A)
- MARCKS (myristoylated alanine rich protein kinase C substrate)
- SPAG9 (sperm associated antigen 9)
- THBS1 (thrombospondin 1)
- HSP90AB1 (heat shock protein 90 alpha family class B member 1)
- RB1CC1 (RB1 inducible coiled-coil 1)
- COL8A1 (collagen type VIII alpha 1 chain)
- TPX2 (TPX2 microtubule nucleation factor)
- LAMP2 (lysosome associated membrane protein 2)
- TPM4 (tropomyosin 4)
- UBE2E2 (ubiquitin conjugating enzyme E2 E2)
- TGFBI (transforming growth factor beta induced)
- PARP14 (poly(ADP-ribose) polymerase family member 14)
- IL6ST (interleukin 6 cytokine family signal transducer)
- KLF7 (KLF transcription factor 7)
- SBF2 (SET binding factor 2)
- CDCP1 (CUB domain containing protein 1)
- IFIT3 (interferon induced protein with tetratricopeptide repeats 3)
- ARRDC3 (arrestin domain containing 3)
- COL1A2 (collagen type I alpha 2 chain)
- DIAPH3 (diaphanous related formin 3)
- SMC4 (structural maintenance of chromosomes 4)
- PRELID2 (PRELI domain containing 2)
- MX1 (MX dynamin like GTPase 1)
- TMEM123 (transmembrane protein 123)
- CTNNB1 (catenin beta 1)
- TUBB (tubulin beta class I)
- CUL4B (cullin 4B)
- MXI1 (MAX interactor 1, dimerization protein)
- ACTN1 (actinin alpha 1)
- DLG1 (discs large MAGUK scaffold protein 1)
- CKAP5 (cytoskeleton associated protein 5)
- FRMD5 (FERM domain containing 5)
- YWHAZ (tyrosine 3-monooxygenase/tryptophan 5-monooxygenase activation protein zeta)
- NPM1 (nucleophosmin 1)
- OGA (O-GlcNAcase)
- LRRFIP1 (LRR binding FLII interacting protein 1)
- AFDN (afadin, adherens junction formation factor)
- RBM39 (RNA binding motif protein 39)
- NUCKS1 (nuclear casein kinase and cyclin dependent kinase substrate 1)
- ATXN1 (ataxin 1)
- XRN1 (5'-3' exoribonuclease 1)
- ANKS1B (ankyrin repeat and sterile alpha motif domain containing 1B)
- SMYD3 (SET and MYND domain containing 3)
- GBE1 (1,4-alpha-glucan branching enzyme 1)
- LRRC7 (leucine rich repeat containing 7)
- SMAD3 (SMAD family member 3)
- NHS (NHS actin remodeling regulator)
- TNIP1 (TNFAIP3 interacting protein 1)
- PKM (pyruvate kinase M1/2)
- UGCG (UDP-glucose ceramide glucosyltransferase)
- AHNAK (AHNAK nucleoprotein)
- ANXA5 (annexin A5)
- PRKN (parkin RBR E3 ubiquitin protein ligase)

Decreased expression (100):
KCNMA1 VEGFA INTS6 HMGA2 FTL FTH1 HSPA5 IGFBP3 VIM AFF3 P4HB CDH13 MAGI2 TMSB10 NDRG1 RAB7A RPS12 RPL35A COL5A1 ZSWIM6 TPT1 HERC4 RPL23 ASPH RBCK1
RPLP2 AGAP1 RPS19 TMEM132D RPL9 ACTG1 RPS8 ZCCHC7 SAMD3 PAPPA CTBP2 RND3 RPS13 RPLP1 RPL36A TBCA DDIT3 RPS23 HIVEP2 EEF2 PDLIM5 ENO2 TIMP2 RPL26 RPL7A
RPL28 COL6A2 HMGA1 RPL35 SHISA5 PPP1R18 CALR EIF2S2 RPL37A RPS27 KDM4C AEBP2 KLHL29 EFNA5 RPS3 PFKFB4 TUT7 MGAT5 RPL31 ATP11C ERN1 SEMA5A DENND1A KDM4B RPS10
PPP1R10 RPS14 SCAPER CUX1 ARL15 MBD5 RPL5 TRIP11 LAMC1 FRMPD4 RPL12 RPS6 RPL36 CCND1 S100A9 USP53 VAC14 WDR27 UBASH3B RPL11 ZFPM2 IRS2 STAU2 SPDYA FBXL7
